# CPC003 HCC515 24H-cccp-10.0

Organism: Homo sapiens
Source: Enrichr library LINCS L1000 Chem Pert
Set type: genes differentially expressed after treatment with a drug or compound
Resource: https://clue.io/

Up-regulated or higher (90):
- DNMT3L (DNA methyltransferase 3 like)
- RPA2 (replication protein A2)
- THAP11 (THAP domain containing 11)
- CCDC30 (coiled-coil domain containing 30)
- DNAH9 (dynein axonemal heavy chain 9)
- GNAZ (G protein subunit alpha z)
- CNKSR1 (connector enhancer of kinase suppressor of Ras 1)
- CDHR1 (cadherin related family member 1)
- MRM2 (mitochondrial rRNA methyltransferase 2)
- PCK2 (phosphoenolpyruvate carboxykinase 2, mitochondrial)
- RERE (arginine-glutamic acid dipeptide repeats)
- CRTAP (cartilage associated protein)
- CRBN (cereblon)
- ADCY2 (adenylate cyclase 2)
- TRIM13 (tripartite motif containing 13)
- COL1A1 (collagen type I alpha 1 chain)
- PTK2B (protein tyrosine kinase 2 beta)
- CHCHD7 (coiled-coil-helix-coiled-coil-helix domain containing 7)
- CYP2W1 (cytochrome P450 family 2 subfamily W member 1)
- COPS7A (COP9 signalosome subunit 7A)
- HSPA1L (heat shock protein family A (Hsp70) member 1 like)
- C5 (complement C5)
- FBXO9 (F-box protein 9)
- TBC1D1 (TBC1 domain family member 1)
- ASRGL1 (asparaginase and isoaspartyl peptidase 1)
- SYK (spleen associated tyrosine kinase)
- BTF3P11 (basic transcription factor 3 pseudogene 11)
- FUS (FUS DNA/RNA binding protein)
- CCP110 (centriolar coiled-coil protein 110)
- DAPK1 (death associated protein kinase 1)
- SLC27A3 (solute carrier family 27 member 3)
- WASHC3 (WASH complex subunit 3)
- CORIN (corin, serine peptidase)
- ITGA8 (integrin subunit alpha 8)
- CPD (carboxypeptidase D)
- HS2ST1 (heparan sulfate 2-O-sulfotransferase 1)
- VIPAS39 (VPS33B interacting protein, apical-basolateral polarity regulator, spe-39 homolog)
- CBLL1 (Cbl proto-oncogene like 1)
- DAZAP2 (DAZ associated protein 2)
- CACNA1D (calcium voltage-gated channel subunit alpha1 D)
- HSD17B11 (hydroxysteroid 17-beta dehydrogenase 11)
- ATP11B (ATPase phospholipid transporting 11B (putative))
- CCL25 (C-C motif chemokine ligand 25)
- ELAVL1 (ELAV like RNA binding protein 1)
- NPR1 (natriuretic peptide receptor 1)
- FHIP2B (FHF complex subunit HOOK interacting protein 2B)
- ZNHIT3 (zinc finger HIT-type containing 3)
- CDH3 (cadherin 3)
- CAV2 (caveolin 2)
- LMO4 (LIM domain only 4)
- DOCK6 (dedicator of cytokinesis 6)
- FSCN1 (fascin actin-bundling protein 1)
- DCAF10 (DDB1 and CUL4 associated factor 10)
- POLE2 (DNA polymerase epsilon 2, accessory subunit)
- CAV3 (caveolin 3)
- LOC644450
- CEP76 (centrosomal protein 76)
- IFNGR1 (interferon gamma receptor 1)
- ETV2 (ETS variant transcription factor 2)
- PPARG (peroxisome proliferator activated receptor gamma)
- UBQLN2 (ubiquilin 2)
- GTSE1 (G2 and S-phase expressed 1)
- CPED1 (cadherin like and PC-esterase domain containing 1)
- AKR1C2 (aldo-keto reductase family 1 member C2)
- CREB1 (cAMP responsive element binding protein 1)
- SDHAF3 (succinate dehydrogenase complex assembly factor 3)
- ITGA10 (integrin subunit alpha 10)
- HTR5A (5-hydroxytryptamine receptor 5A)
- CDKN2A (cyclin dependent kinase inhibitor 2A)
- PLCE1 (phospholipase C epsilon 1)
- RTN3 (reticulon 3)
- ERBIN (erbb2 interacting protein)
- GCFC2 (GC-rich sequence DNA-binding factor 2)
- DENND2D (DENN domain containing 2D)
- DYNC2LI1 (dynein cytoplasmic 2 light intermediate chain 1)
- KIF15 (kinesin family member 15)
- ERLIN1 (ER lipid raft associated 1)
- CCKAR (cholecystokinin A receptor)
- ALMS1 (ALMS1 centrosome and basal body associated protein)
- CCDC22 (CCC complex scaffolding subunit CCDC22)
- PAX4 (paired box 4)
- DRD2 (dopamine receptor D2)
- FOXC2 (forkhead box C2)
- CCR9 (C-C motif chemokine receptor 9)
- GTF2F1 (general transcription factor IIF subunit 1)
- C2CD5 (C2 calcium dependent domain containing 5)
- CA5BP1 (carbonic anhydrase 5B pseudogene 1)
- APEH (acylaminoacyl-peptide hydrolase)
- DBH (dopamine beta-hydroxylase)
- RBMS1 (RNA binding motif single stranded interacting protein 1)

Down-regulated or lower (225):
CCND2, FBXW4P1, ARHGDIB, CHST3, CACNA1I, PTPRC, ARMC8, DEGS1, ANAPC5, CES3, EID1, GK, CLEC5A, CYP2C9, HPCA, FMO2, CDKAL1, H2BC5, DUSP3, GUCY1A2, RETREG2, PPP1R13B, GFI1B, FUT2, DCAKD,
GABRG2, DAXX, ARL3, FGFR2, BABAM2, PSME2, ASGR1, WASF3, ARAP3, EAF2, EED, HESX1, ASTN1, AMBRA1, CIB2, ANXA3, FXYD3, EPHB1, CIAO3, IL1B, ADGRE3, ADAM5, GATA3, AKTIP, ACOT13,
CD86, ALOX5, RPN1, APP, ADCK2, HAMP, CDC42EP3, PCMT1, BACH1, ADGRB3, HPGDS, ATP6V1D, APAF1, TIMM17B, JMJD6, CDC16, BCL6, PNMT, CNIH1, GRK3, ANKRD36BP2, LSR, GDF2, EGFR, BTN3A1,
CD84, ADGRA2, DUSP7, TBC1D16, STAT5B, ALOX12B, ETF1, COL10A1, BCL2, DNPH1, EIF4EBP1, GTF2A1, ESRRA, ANGPT2, CALR, ACTA1, CAPNS1, FH, AP4S1, COL5A1, ITGB5, PAFAH1B3, DOT1L, CLTCL1, COL4A6,
EIF4G1, C7, ATP8B4, LRRC41, CSGALNACT2, AP1M2, CXCL1, GRAMD1C, FRAT2, ACTR5, CDH18, ALOX12, GMPR2, SHC1, CNTLN, FGF18, CASP10, CHIC2, ARSB, ARL1, COX5B, ANKRD2, TRAPPC6A, ARHGEF40, FAM215A,
DBN1, CDKL5, APPBP2, FERMT2, ASAP3, MBTPS1, H2AC4, SACK1E, CALU, TRAM2, DLK2, ALAD, AMH, ATP8B2, GARNL3, COMT, OXCT1, CEP135, NOLC1, FUBP1, FRAT1, GPX7, FCAR, LAGE3, TFDP1,
ZC2HC1C, MRM2, CLDN9, CLTC, CLN3, COPE, AHCYL2, GPATCH3, RNMT, ARHGAP26, CNOT4, DNAAF1, ELMO1, NRP1, ADRB2, ARF6, HOXC4, C22orf46P, CRIPT, SMYD3, C19orf53, GNB3, RPL39L, CRK, ATP5MJ,
ANKHD1, IKBKE, LAMA3, CHRNA4, HMGCS1, DYNC1H1, AKR1C1, GML, CETP, APOA1, AMD1, BAD, ATP6AP2, CABP1, FAM13A, AURKA, CADM4, DCAF13, POP4, HNRNPC, ADCY1, ANKLE2, CRB1, XBP1, ASB1,
ASNS, H2AC8, CALM1, ANKRD12, CAPRIN1, ANXA5, CD47, AP3S2, GMIP, TGFBR2, ADAMTS7, GAS7, DNAJC1, C2CD2, SATB1, PRKACA, FOLH1, HROB, ARHGEF10, CYP1A1, ACOT7, H2AC6, DDX27, ACTB, CREBBP
